Organism: Homo sapiens
Source: Enrichr library LINCS L1000 Chem Pert
Set type: genes differentially expressed after treatment with a drug or compound
Resource: https://clue.io/

Up-regulated or higher (32):
ABL1, ACTB, ADH5, AKAP13, ALDH9A1, ARHGAP28, ATF7IP, BATF, C5, CA12, CACYBP, CCDC144A, CD320, CLEC2B, CLPX, DLGAP4, DSG2, DSP, EIF4G3, EPN2, FOXF1, FRS3, GID8, MRPL24, NALF2,
NPAS1, PHGDH, PLAAT1, PLS1, RALGDS, RFX1, SQOR

Down-regulated or lower (8):
GOSR1, KIF18B, MLEC, AHCYL2, SYTL2, PPP6R1, CLINT1, NRG1

Gene set: CPC012 HT29 6H-BRD-K69406317-10.0
